Organism: Homo sapiens
Source: Enrichr library L1000 Kinase and GPCR Perturbations
Set type: genes differentially expressed after knockdown, knockout, mutation or overexpression of the named gene
Resource: https://clue.io/

Up-regulated or higher (300):
NFKBIB, PRKAA2, RPL6, RPL18, TASOR, LYRM9, VN1R1, RPS12, PTPN21, SYDE1, CAPN5, APLP1, KEL, LOC441204, RPS16, AKAP5, SLC25A5, ZNF695, SHFL, FLJ42627, KCNK15, ADGRV1, MKRN2, ENSA, DENND2A,
ABCC5, PRDM8, SIX6, TROAP, ZBTB20, C1orf115, PRPF3, HPX, PUS1, DCAF17, SLC25A3, LPCAT1, UBE2O, OR7E24, SOCS7, FBXW12, IFNA16, TUBGCP5, MAGEL2, RPS20, LOC100505960, ICE2, CHAF1B, SRSF5, RPL3,
RPL35A, MXD3, RPS6, MPHOSPH9, ATOX1, PDC, TKFC, ANXA2, DDX28, KIAA0753, SBNO2, CACNA1B, GH2, NMRK2, SMIM2, GRK6, NDUFB2, EEF2, SIX2, CEP85, USP19, ZNF280B, SH2D4A, C11ORF48, RABGAP1,
FAM168B, LOC646934, RPS27, DUSP21, EED, SMG7, BCL2L1, GTF3A, FZD7, PSMD9, TMEM209, SUZ12P1, FBXO4, CTAGE1, LUZP1, HNRNPR, SLC25A1, HSD17B10, EIF4E2, STX16, OPRM1, USP32, RAB11FIP3, TMEM94, LAS1L,
RPL34, MON2, RPS24, SREBF2, EXOSC9, OR10C1, PDHA2, MICALL1, VKORC1, POU1F1, RPL19, DDX54, C2CD2L, CT62, MFSD11, LMAN2, NPR3, OGA, RPL12, RPS23, RBM19, RIC8A, DIS3, GP6, GPR85,
UBE2M, PLBD1, FAM106A, CRTAM, YLPM1, RPS13, USP7, CCDC85B, MAP2K5, GAPDH, MASP1, PRKACG, OR2B6, EYA3, ZNF22, LIME1, ARL2, TTR, PHF20L1, CBX4, POLR3C, RECQL5, FGF17, CDCA4, RPL32,
RPS8, CFL1, VHL, PROSER1, NSA2, LGALS13, NR1H3, ACOX2, MED24, ITIH3, DOCK5, INCENP, ZFHX2, OGG1, ADRB3, YIPF6, CHMP7, CD248, FADS1, VPS9D1, REN, DDX5, RPL13, ATP5F1A, RAD54L2,
CYP2R1, TBX2, MAGI1, BUB1, ACTB, CHMP1B, FAAH, DZIP3, DVL3, PDCD5, ESRRG, MZF1, PAPPA2, SLC1A4, SPATA6, SMPD2, OR2W1, GNRHR, RPL39, ATP5IF1, LRRC36, SF3B5, NUP98, MBP, NR1D2,
HEATR6, GMEB1, RPL35, ALOX15, XPO6, OXR1, GHRHR, ZSCAN12, GPR107, NAPG, RBM28, SCIN, CEBPA, RPL4, CGA, DDX52, ABHD5, ABCB9, CYLC1, PEX7, KHK, PISD, GGA1, POLQ, FLJ21369,
CA12, SCARB1, DNASE2B, ACSS3, PRSS53, SYT17, RNF40, TGM2, SPDL1, SKP2, CBX8, MGC2752, MDM2, HSPA14, COA1, RPS15, RRP9, RNASEH1, ST20, ARPC5L, FASLG, PPID, TM4SF4, AMZ2, OGFOD2,
POMP, PDK4, TBX1, SPEF1, POLR2C, RPL23A, LUZP4, RALGAPA1, SMYD5, ST7, ZYX, ZNF613, EPHX2, ITCH, NIPA2, SBNO1, RHCG, ACTA2, CLCN5, MED6, RPL11, LINC00339, ZNF672, DCAF11, COL4A4,
TBR1, MCM9, PPY2P, SARDH, AKAP7, BCL2L14, RPSA, CNTNAP3B, LTB4R, RASSF1, CDKN2A-AS1, TUBG2, GRINA, ZNF236, C19orf53, YPEL1, IFNA4, PUS3, PIN1, KATNIP, MTA2, LOC100508797, ZNF460, METTL2B, MCM6

Down-regulated or lower (300):
MCM5, DNAH6, GAS8-AS1, CCNB1, LYPD1, H2AP, SLC38A2, MAPK8, OSBPL10, POU3F4, HNF4G, SNRNP25, GUCY2D, GPR50, PSIP1, PRDM9, PDE7B, AFF2, UST, PRMT2, SCNN1D, KIF13A, DISC1, ZNF770, SAA3P,
GSN-AS1, TRANK1, P2RY13, AGBL3, ABCG4, H4C2, TTC13, GPR37L1, KCNH6, GPR32, BPY2, ROR2, FBXL4, MAGEB3, NRXN3, ARMH3, AMELY, LOC730227, CEACAM21, KIAA1654, PLCB2, NOL9, SCN9A, IL16, DNAJC16,
IL13, GABRB1, TNFSF18, CALCR, SFRP5, POPDC2, ZPR1P1, INSL5, GNAT2, CIRSR, SH3BP1, H2BC14, OR7E87P, GSTCD, TRPC7, CNNM2, PSD4, LOC100130741, GPR31, ULBP1, ADGB, LCOR, PPP2R2B, SPIN2A, CPLANE1,
H2BC3, USP21, SMPD3, PKD2L1, KPNA1, PLA2G4A, GSTT4, FOXP3, TNR, POU2F3, ALPG, LEF1, PNLIPRP1, TCL6, MILR1, CD44, CYBB, ARL15, MINAR1, VENTXP1, DNASE1L2, DYNC1LI1, KSR1, CCDC82, ADAP2,
RAP2B, CFAP46, YIPF4, CYTH3, LOC100131825, THPO, GPR75, RNF186, TCEA2, ARHGEF5, NUP93, ASS1, STAU2, PDE10A, HOMER3, MYL3, PSMD7, GRM7, SNED1, TEX13A, THAP11, ENOX2, WNT6, FLJ11292, FAM204A,
PDCD1LG2, LHX6, GLS2, BORCS8, ASF1A, PRKACA, RET, KCNAB1, IDH1, SLC14A2, PTPRC, HTR4, S100A5, QTMAN, OR2F1, CCDC177, EPHA5, CDH15, GLMN, TAS2R16, MAP2K4, NSD3, PCDHGA11, HCN4, PRAMEF10,
HRH4, SCAND2P, PCDHB17P, DOP1A, SUV39H2, PTPRO, GDNF, KLKB1, AHDC1, URGCP, AGRN, PGP, KAZN, SAMHD1, SMPD1, RASL10A, KCNJ9, BEND5, TFPT, ICMT, LOC157562, TACR2, VEGFB, PSMA2, WDR7,
PMCHL1, RERE, POU6F2, CSF1, DNMT3L, TNFRSF25, SNCA, TCTN3, ZNF432, H4C6, ENTREP2, LOC79999, OR10H2, BTNL3, CPLANE2, GJA9, NGDN, ST8SIA3, THAP3, ADM2, LILRP2, OCM2, ITGA5, LOC100130354, NFKBIL1,
CC2D1A, SLC20A2, PFDN1, CSRP1, KCND3, SMARCC1, PDE3A, AKAP6, PRKCI, APOOL, SEMA5A, NUP155, SNX1, GALNT8, OR7A17, MYO7B, TARDBP, VSX1, OMD, ADRA1A, PLAA, TSSK1B, LMTK2, ZNF355P, ATRN,
GPR161, TEX11, ATG10, LINS1, TCF7L2, SLC19A4P, PLN, FRS3, PLA2G2F, GNA15, RETN, GLRA3, SAXO6, SOX3, H2AC6, GMNN, LINC01711, F11, NLRP1, ATP11A, RND2, GLYR1, SFRP4, PDLIM4, DUSP26,
TMX4, KIAA0485, ATP6V0B, LGI1, SLC18A1, HTRA1, UBASH3A, ALOXE3, ACTL7A, SYNDIG1, PTK2B, SH2D3C, GP5, KRT35, HDAC4, MAP7D1, COG2, IL36G, CST5, KIF25, LOC100507164, HMGCL, PRRC2C, ENDOU, FOXC2,
PLEKHM1, LY6G6C, DHFR, CCDC134, ASGR2, MAPK14, INHBA, PLEKHA4, COLEC10, RDH8, KCNB2, RGS4, GABARAPL3, PRPH2, CDSN, PODNL1, GUCY2F, MCUB, MEA1, SLC34A1, CRLF2, RCVRN, MTNR1A, CRKL, KRTAP9-9

Set: PAK1 knockdown 96h HCC515
